Organism: Homo sapiens
Source: Enrichr library HDSigDB Human 2021
Set type: gene signatures collected for Huntington's disease research
Resource: https://www.hdinhd.org/

Genes (35):
- RGMB (repulsive guidance molecule BMP co-receptor b)
- PSPH (phosphoserine phosphatase)
- CUTALP (cutA divalent cation tolerance like, pseudogene)
- UTY (ubiquitously transcribed tetratricopeptide repeat containing, Y-linked)
- PWWP3B (PWWP domain containing 3B)
- HLA-DRB4 (major histocompatibility complex, class II, DR beta 4)
- SLITRK4 (SLIT and NTRK like family member 4)
- EP400 (E1A binding protein p400)
- ZNF280D (zinc finger protein 280D)
- DPP6 (dipeptidyl peptidase like 6)
- KDM5D (lysine demethylase 5D)
- FMNL2 (formin like 2)
- SCN8A (sodium voltage-gated channel alpha subunit 8)
- NLGN4X (neuroligin 4 X-linked)
- HLA-DRB1 (major histocompatibility complex, class II, DR beta 1)
- MIAT (myocardial infarction associated transcript)
- DPF2 (double PHD fingers 2)
- DDX3Y (DEAD-box helicase 3 Y-linked)
- NXPH3 (neurexophilin 3)
- ZBTB39 (zinc finger and BTB domain containing 39)
- TMEM97 (transmembrane protein 97)
- ZNF248 (zinc finger protein 248)
- NLGN4Y (neuroligin 4 Y-linked)
- ZMYND8 (zinc finger MYND-type containing 8)
- RBM46 (RNA binding motif protein 46)
- ZNF354C (zinc finger protein 354C)
- HLA-DRB3 (major histocompatibility complex, class II, DR beta 3)
- RPS4X (ribosomal protein S4 X-linked)
- GSTT1 (glutathione S-transferase theta 1)
- EIF1AY (eukaryotic translation initiation factor 1A Y-linked)
- DDX17 (DEAD-box helicase 17)
- USP9Y (ubiquitin specific peptidase 9 Y-linked)
- HLA-DRB5 (major histocompatibility complex, class II, DR beta 5)
- CNTRL (centriolin)
- EIF1AX (eukaryotic translation initiation factor 1A X-linked)

Gene set: Genes Up-Regulated In Expression In SA01 Vs VUB03 NPCs GSE7178
Study: GSE7178
